Organism: Homo sapiens
Source: Enrichr library LINCS L1000 Chem Pert Consensus Sigs
Set type: genes differentially expressed after treatment with a drug or compound
Resource: https://maayanlab.cloud/sigcom-lincs/#/Download

Up-regulated or higher (249):
ABCC5, ABCG1, ADA2, ADI1, AKR1B10, AKR1C1, AKR1C2, AKR1C3, ALDH1A2, ALOX5, ANXA6, AP1S2, ARG2, ARHGDIA, ARHGEF10, ARMCX2, ARMCX3, ARMCX6, ASRGL1, ATP6V1D, BACE2, BAD, BAG3, BEX1, BGN,
BRD2, CANT1, CAPN2, CD163, CD300A, CDH2, CES1, CHI3L2, CHL1, CHN1, CIT, CKS2, CLEC11A, CLEC2B, CLEC7A, CNN3, CNOT4, COL1A2, COL3A1, CP, CPE, CPM, CPVL, CRABP2, CREB3L2,
CYBA, CYBB, CYCS, DDIT3, DERL2, DIO1, DNAJA1, DNAJA3, DNAJC7, EGFL6, EIF4A3, EIF4G1, EIF5, EIF5A, EIF5B, ELOVL2, EPCAM, EPS8, ESM1, EZR, F13A1, FGR, FKBP11, FMOD, FRZB,
FXYD3, GALNT3, GANAB, GJA1, GLIPR1, GLUL, GNAQ, GOLM1, GPATCH8, GPM6B, GPX1, GRB14, GRK2, GSTA1, GUCY1A1, HAL, HELLS, HMGCS1, HMOX1, HSP90AA1, HSPA1A, HSPA6, ID1, ID4, IFI27,
IGFBP5, IQCK, ISCU, ITGAE, KCNJ15, KCTD12, KIF1B, KRT10, KRT17, KRT5, KRT6A, KYNU, LAMP3, LDHB, LEF1, LMO3, LPAR2, LPAR6, LPCAT1, LRRC31, LST1, LUM, LYN, LYPD3, MAF,
MAFB, MAGED1, MAGED2, MALL, MAP1B, MARCKS, MATN2, MECOM, METTL9, MFAP2, MGP, MLLT11, MPPED2, MRTFB, MS4A4A, MS4A6A, MSMB, MSX1, MTCH1, NCF2, NDRG1, NEDD9, NEFH, NEK7, NELL2,
NEU1, NFATC3, NFATC4, NINL, NLGN4X, ODC1, OLFM1, OXSR1, PCSK2, PELI2, PENK, PFN2, PGD, PICALM, PIK3C2A, PKIA, PKP1, PLIN2, PLK1, PLPP3, PLSCR3, PLTP, PLXDC1, PLXNA2, PNKP,
PTHLH, PTN, PTP4A1, PUDP, QKI, RAB2A, RAB5IF, RAP2B, RARRES2, RBM34, RBMS1, RBP1, RCBTB2, RETREG1, RGCC, RHOB, RNASE1, RND3, RNF139, RPS26, S100A2, SAT1, SEC62, SELENOP, SERINC5,
SERP1, SERPINB3, SERPINB4, SFN, SFTPA2, SFTPD, SHROOM2, SHTN1, SLC1A3, SLC2A10, SLC7A8, SMAD2, SMARCA1, SNX10, SORBS2, SPON2, SQSTM1, STK10, STX3, SV2C, SYBU, TACSTD2, TBC1D9, TBL1XR1, TCEAL9,
TDP2, TFF3, THY1, TLR4, TMEM126B, TMEM45A, TMEM70, TMSB15A, TMT1A, TREM1, TSC22D2, TSPAN7, TSPYL5, TUBB2A, UBQLN2, UCP2, VAT1, VSIG4, YIF1A, ZBTB20, ZIC1, ZNF331, ZNF586, ZNF91

Down-regulated or lower (247):
YBX3, EEF1A2, PALLD, PRRG1, ADAMDEC1, MYH2, TCFL5, TCAP, EOGT, NLRP2, GRSF1, FXYD5, LPCAT4, PLEK2, PAPSS2, FGFR4, SPATA20, PRG2, AREG, MSH2, SYNM, SINHCAF, CST7, TFR2, ANXA4,
MCAM, IFITM2, NUDT9, MINPP1, VWA8, LAMA3, SVEP1, TMED3, LIMCH1, KLHL41, AOX1, MB, TPD52L1, PIP, BIK, CXCL3, RAB11A, INHBA, PDLIM3, NUSAP1, RAP2C, PPL, NT5E, DHRS2, CASQ2,
HBB, CYP1B1, HMG20B, PRSS3, STXBP2, WNT5A, ACTN2, PDGFRL, CCN1, ANKRD27, TNFRSF10B, AGRN, PROCR, REG3A, IRS1, DUSP6, CD9, MYBPC1, CCL5, MFAP5, GREM1, THBS2, ALCAM, PLXND1, MICAL2,
SPRY2, SIK1, CDH17, CBR4, REXO2, PDE4DIP, TST, TFPI, ETFA, TNS3, UGT2B28, IFITM1, PLEKHM1, NR2F1, PPIB, TUBB6, EREG, NSDHL, IL2RG, ADARB1, UXS1, SPINK2, DEPTOR, CLC, PPP1R3C,
LEPR, GPRC5A, ASS1, COL14A1, ITGA3, NOTCH1, COL11A1, IARS2, MYB, LTF, LGALS1, CAMK2N1, CNN1, TPSAB1, DNM1L, JCHAIN, IGLL1, ALDOB, CXCL2, PLS3, PLIN3, PEBP1, IDH2, TNNC2, FOS,
CCNB2, CEMIP, STN1, PKIG, KCNN4, DES, PLCB4, ACTG2, ENC1, MYL2, ALDH5A1, FADS3, NMU, APBB2, VDAC1, SLC7A1, SFXN3, SLC35F2, IKZF1, NKG7, LOXL2, KRT8, ACSL5, OLFM4, PIM1,
DGKZ, PKP2, ANXA1, UBE2G2, DLD, BSG, COL4A5, QPCT, MET, ZMYND8, IL15RA, NNMT, TPM2, HDAC1, SRPX, SLC27A2, DIPK1A, PDGFC, WDTC1, PDCD4, IL7R, TNNT1, KRT18, PFKL, LSS,
C1RL, LAMA5, APOD, PHLDA1, CXCL10, TYMS, IKBKE, GABRE, CXCL11, TM4SF4, C1R, TSPO, TM4SF1, PLXNB2, HOPX, DUOX2, GAS1, SLC38A1, CD74, DPYSL2, ODAM, MYH11, CXCL14, LY75, GNG11,
TJP3, RFTN1, SFRP1, HPGD, MFGE8, S100A11, SDC4, EPS8L2, DUSP5, LYZ, CFH, PIK3R1, PCLAF, SLCO4A1, PLPP2, MYRF, DUSP2, CYFIP1, TSPAN4, STC1, LMOD1, TFPI2, POLR2I, S100A8, PLAT,
MYL1, FHL1, TSC22D1, ADGRG6, LPIN1, TNFRSF11B, CTSW, C3, PPIC, MN1, RCN1, CXCL5, HSD17B11, IER3, SUPV3L1, LDB3, CDK18, LAT2, RGS13, SLURP1, CEP57, XK

Gene set: Dibutyltin-Diacetate
